# CPC014 NPC 24H-p8624-10.0

Organism: Homo sapiens
Source: Enrichr library LINCS L1000 Chem Pert
Set type: genes differentially expressed after treatment with a drug or compound
Resource: https://clue.io/

Up-regulated or higher (108):
LOX, CSK, ATXN1, PLSCR2, ZNRF4, AP2S1, CCND2, NPC2, MAP2K2, HTR5A, CLCNKB, GNL3L, ESR1, CDC42EP4, ITIH3, GFAP, CTSE, MT1G, DSP, STAC, CYP3A43, CHMP6, PDGFRA, NBR1, ELK4,
RIMS2, ZNF10, IL6ST, ADD3, KLHL27, ARHGAP28, RGS10, PTN, KIAA0319, SEC63, SLC29A1, ZNF329, MEIS3P1, MTCL1, LEPR, MTMR7, PRDX6, VIPAS39, ADRA2A, NCR3, FERMT2, DKK3, TBC1D1, DPP4, AAGAB,
ITGA2B, WSB1, DUSP22, ATP2B1, SQLE, INHBE, WSB2, ARHGAP22, SPINK2, PLIN3, AMACR, LAPTM5, HNRNPH2, AHCYL2, APEH, VPS26C, C6orf62, NPY, HEMK1, DEPTOR, NPM1, ZRSR2, TBC1D9B, IL21R, HADHA,
HTR3A, CD4, KRT84, LMO4, WNT7A, ZNF365, KLK13, RASL10A, NUBP2, TCP10L3, NTRK2, LOC100508797, ANAPC5, RBMS1, ZNF84, KPNB1, ZNF93, AGR2, RHOV, MSX1, ZP2, AQP1, NQO2, ATRAID, GNAT1,
ABCC8, TM4SF1, ARHGAP19, CACNB2, KCNJ3, KCNMA1, ATP6V0E1, EDEM3

Down-regulated or lower (143):
PSMD2 CDC25A CA12 BDH1 NAXD C1GALT1 FRMD4B VPS28 DUS4L EWSR1 GMFB DCTN1 DTNB ELAVL1 RAI14 CPNE1 MAPKAPK5 CAPRIN2 APRT APOC4 AGXT CD7 FBXO11 DKK3 ZMYM2
CALML5 ASPH GUK1 POP4 ATXN7L1 ADAM28 BID RALGDS LINC01558 LINC00574 CNR1 ERBB2 FBN2 ARHGAP28 CRK GNB5 BMP1 ACKR4 BIRC2 FBN1 RPL39L COL6A1 ILK EPX DDR1
DPT CACYBP TOP2A COPB2 CCL18 CALR CACNA1E CNOT4 CDK16 CHRDL1 GNG5 CEP83 ADAMTS6 SLC35F2 POU2F1 CTNND1 QTMAN EEF1D EGR4 FGA APPBP2 TIMM17B CASP3 CALM1 CYFIP2
FBXW7 ARHGAP25 DCHS1 DMRT1 TEDC2 FAM162A DFFB CYBB LSR GZMB ILRUN TXNL4B RTL10 CALM3 PIN1 DHRS2 EMC9 CHRNA6 DNAJC9 CDH2 SRC STAT5B AOX1 ATP6V0A2 ESPL1
CYP1A1 DEPDC5 NGRN METRN ESRRA CENPN CORO1A MAP2K7 ALDOB ARPP19 RAB27A ALDH18A1 ACO2 ADD3 CACNA1G EGR1 CD27 GATA4 ACSL3 CHKA NTRK2 ADCY2 BHLHE40 TPD52L2 CDK14
STAMBP FN1 JADE2 CEBPE COX11 CASP7 NUP93 PTK2 CADM4 ERG CRYBB1 LINC03124 FETUB CDK2 RBM15B TBP FBXL12 GAPDH
